Cell Redefines Endometrium Bulkrnaseq GSE160386 1
Mus musculus, Enrichr library RNAseq Automatic GEO Signatures Mouse

Study: GSE160386
Set type: genes differentially expressed between conditions of a GEO RNA-seq study

Up-regulated or higher (250):
Lrig1, Srp54a, Hs3st5, Hmbox1, Efnb2, Arfgap3, Dnm3, Fank1, Helz, Mybpc1, Tsnax, Gsr, Rgs3, Gm11977, Has2, Cxxc5, Micall1, Zcchc24, Itgb3, Fbxw7, Glul, Iqgap2, Anp32b, Mastl, Igfbp4,
Ptbp1, Nars2, Mtcl1, Clint1, Uba5, Cacna1e, Gopc, Wnt4, Fyttd1, Scube1, Creb1, Pisd-ps1, Trim27, Ntm, Hnrnpa1, Mal, Nsd1, Ninl, Tgm2, Prkce, Pdxk, Rhox4f, Nup43, Osbp, Ubqln4,
Ggt5, Cstb, Snx21, Popdc1, Sltm, Gm13717, Gphn, Adcy1, Oxsr1, Afdn, Slc4a4, Pomt2, Rbm3, Wdr43, Wscd2, Mug1, Cttnbp2, Gins2, Ntrk3, Acvr1, Rhou, Amotl1, Olfml2a, Dusp11, Ep400,
Rpl29-ps5, Slc12a4, Tgfa, Sdc1, Zfp711, Dld, Plekhh1, P2ry13, Ube2ql1, Arl5c, Rnf24, Tmem200a, Hapln1, Col23a1, Spock3, Ksr1, Mug3-ps, Arhgef28, Sec23b, Ramp3, Usp31, Rps25, Gcnt1, Nr6a1, Cct7,
Cd200, Gm16139, Rasgrf1, Smoc2, Cdr2l, Nrg2, Nectin3, Rxfp1, Plxna2, Svil, Crtac1, Bag5, Arl4c, Atp1a1, Gm6433, Wdr13, Erlin1, Sbk2, Rap1gap2, Pomgnt1, Il15, Mss51, Bmp7, Hacd3, Rabep1,
Gm21451, Skil, Gpr171, Stc1, Ngfr, AF529169, Nras, E030025P04Rik, Esrrg, Epb41, Gm11662, Cdh11, Psme3ip1, Dlat, Extl3, Mertk, Golga4, Ccdc71l, Ralgps2, Crispld2, Plbd2, Flnc, Trim44, Mxd3, Ssr4,
Abhd2, Ramp2, Kif5c, Rpl3, Gm7309, GM11027, Gja1, Arel1, Brd7, Cd86, Nos1, Hes7, Srgn, Nxnl2, Eef1g, Eya1, Ddx17, Mfhas1, Qpct, Oaz1, Rbm20, Or10ad1, Gria4, Gm14930, Twist2,
Syt1, Eef1b2, Add2, Ntng1, Gas6, Cadm3, Cog6, Ftsj3, Otud5, Emb, Nipal1, Pdcd4, Klhl11, Gm7853, Gm43037, Noc2l, Rab8a, Ints6, Med12l, Gm27006, Ccdc201, Sdhb, Bace2, St6galnac6, Dscam,
C8a, Adgrl1, Ly75, Dlgap1, Znhit6, Adgra2, Anapc2, Padi2, Slc6a12, Sf3b6, Npr2, Sec62, Gm8172, Hnrnph1, Abhd6, Klhl7, Fzd2, Spin1, Gm16867, Pitpnb, Slc6a13, Slc35a4, Icosl, Ahnak, Vegfa,
Safb2, Klhl32, Phf10, F10, Rpsa, Rpl10a, Lingo2, Gbe1, Mras, Nab2, Slitrk5, Msmo1, Brwd1, Rbm14, Col27a1, Ttll1, Ndufa10, Acsl6, Wnk4, Hrh1, Gadd45g, Tecr, Slc43a2, Il13ra2, Notch2

Down-regulated or lower (250):
Abcc3, Abcc9, Acta2, Adamts16, Adamts6, Adamtsl5, Adgrd1, Agtr2, Akap6, Angpt1, Antxr1, Aoc3, Arap2, Arhgef6, Arrdc3, Art3, Asap2, Asb4, Aspm, Aspn, Astn1, Atf3, Atp1b2, Atp2a3, Avpr1a,
Bgn, Bmp6, Btbd3, Btg2, C1qtnf2, C1qtnf7, Cacnb2, Cd93, Cdk6, Cenpe, Cenpf, Ces2g, Cfh, Cilp, Clec11a, Cmya5, Cnnm2, Col12a1, Col14a1, Col15a1, Col3a1, Col4a1, Col5a2, Crim1, Cspg4,
Ctnna3, Cxcl16, Dclk1, Dgkb, Dgkg, Dock10, Dock11, Dock4, Dysf, Ecm1, Ednra, Ednrb, Enpep, Eps8, Esam, Etv1, Fam110c, Fap, Fbln5, Fgf1, Fhl5, Flrt2, Foxp1, Fry, Frzb,
Fzd4, Fzd7, Galnt16, Galnt5, Gata6, Gcnt2, Gem, Gfra2, Gjd4, Gm10118, Gm13314, Gm5113, Gpm6b, Gria3, Gucy1a1, Gucy1a2, Gucy1b1, H1f0, Herc6, Hmcn2, Hpgd, Hrc, Icam1, Ifi203, Ifi205,
Ifi211, Ifih1, Inpp4b, Ints2, Ip6k2, Irag1, Itga1, Itga7, Itprid2, Kcne4, Kcnj8, Kcnk2, Khdrbs3, Kitl, Klhl23, Lama4, Lama5, Lbh, Ldb3, Lgalsl, Lmod1, Lpl, Lrp2bp, Lrrc8c, Lrrk2,
Lrrtm3, Lyn, Map3k20, Map3k7cl, Map3k8, Mas1, Matn2, Mcam, Mef2c, Meis1, Meis2, Mis18bp1, Mki67, Mndal, Msrb3, Myh11, Myl9, Myo1b, Myo1e, Myo6, Myom1, Naalad2, Ndst3, Nemp2, Nexn,
Nfia, Nfib, Nfkbiz, Nid2, Nmur2, Notch3, Npy1r, Nrep, Nrp1, Ntrk2, Nudt4, Numb, Oasl2, Olfml2b, Or51e1, Or51e2, Osmr, P3h2, Pam, Parp3, Pcdh1, Pcp4, Pdlim5, Pdpn, Pdzd2,
Pdzrn3, Peg10, Pi15, Pla2g4a, Plat, Plcb1, Plekha6, Pln, Plscr1l1, Postn, Ppm1l, Ppp1r12b, Prelp, Psd3, Ptgis, Ptgs2, Ptprk, Rbms3, Rgs4, Rgs5, Rnasel, Rnd3, Zfp36, Rpl36a-ps4, Rtp4,
Scn7a, Serpine1, Serping1, Serpini1, Sfrp4, Sgms1, Sgo2a, Slc12a2, Slc16a12, Slc29a3, Slc38a11, Slc7a2, Slit2, Slit3, Smc4, Sntb1, Sntb2, Sntg2, Sox6, Sparcl1, Spc25, Specc1, Sphkap, Spred1, Stat1,
Stk38l, Susd2, Syne1, Thbs1, Thbs4, Thsd4, Tinagl1, Tlr3, Tm4sf1, Tmem100, Tmem176b, Tmem229a, Tmem255a, Tmem38b, Tpm2, Trarg1, Trpc3, Tspan12, Tspan2, Vcam1, Zfand5, Zfp36l1, Zfp462, Zfp935, Zfp991
